Organism: Mus musculus
Source: Enrichr library RNAseq Automatic GEO Signatures Mouse
Set type: genes differentially expressed between conditions of a GEO RNA-seq study

Up-regulated or higher (250):
Basp1, B3gat3, H2-T27, Ly6e, Dmpk, Gm12481, Efna3, Atp10b, Anxa9, F8a, Sbspon, Cdc34, Sap30l, Nupr1, Ldc1, Myh11, Elf3, Cnksr1, Trim47, Adora1, Cryab, Zan, Hspb1, H3c14, Sprr2a2,
Ccl2, Map6, Odc1, Slc14a1, Arhgef6, Lamb3, Tspan13, Slc22a7, Tnc, H2ac18, Pcdhgc5, Gsdmc3, Fam181b, Arhgdig, Arrdc2, Gm4149, Gem, Krt23, Capg, Cpe, Phlda3, Map3k10, Mid1ip1, Cygb, Gata3,
BC029214, 9030619P08Rik, Dok3, Wnt4, Muc1, Cbx3-ps7, Gm6300, Csrnp1, H1f4, Msl3l2, Npdc1, Nr2f6, Dusp8, Clcnka, Camk2n2, Tnfrsf19, Nhlrc4, Itgb4, Vwa1, Mocs3, Chst7, Tjp3, H2ac19, Gm16199, Cck,
Angpt2, Ndrg4, Il17d, Gm10638, Gm11735, RP23-325D10.3, Rasal1, Nbl1, Ubald2, Rnf39, Sptssb, Nipal1, Nrip3, Rtn1, Cnn1, Gsdmc2, Csf3r, Emilin2, Acp5, Upk2, Epop, Chst8, Tagln, Npy, Spink8,
Coro2a, Kcnk2, E2f1, Gm13285, Apol9a, Phospho1, Bhlhe41, Slc6a12, Trim29, Megf11, Slc39a4, Foxq1, Bcam, Hspa1a, Chac1, Bspry, Hoxb8, Stard10, H2aj, Rhof, Pdlim3, Csf2ra, Pcdh8, Serpinf1, Scel,
Upk1a, Trib1, Abcc8, Tmem238, Cldn4, Dhrsx, Epor, Tnn, Sncg, Kyat1, Entpd2, Hspa1b, Aplp1, Scx, Gadd45b, Smpd3, Rpl37rt, Cdk2ap1, Nudt11, Serinc2, Pim1, Mllt3, Klrg2, Cblc, Zfp599,
Krt5, Hsp90aa1, Gli1, Tmem240, Bbc3, Upk3b, Tpst2, Comtd1, Vtcn1, Igfbp2, Tmem158, Tspan6, Fam3d, Gm29617, Tbx3, Prickle4, Proser2, Cdkn2b, Trpv6, Akr1b1, Cdca2, Ctse, Sfn, Sprr1a, Mycbpap,
Rab32, Megf6, Plet1, Psenen-ps, H2bc6, Muc20, Ifit3, Hcn2, Dpp7, Slc9a8, Asns, Cap2, Krt19, Cdkn1c, Lgals3, Pard6a, Cyp24a1, H1f2, Aqp2, Nrgn, Pim3, Ccdc71l, Upk3a, Gulo, Iigp1c,
Fam174b, Synj2, Krt18, Gprc5a, Epn3, Cacna1g, Pcdhb18, Ppl, Aldoc, Fbxo2, Rhpn2, Spire2, Pgp, Dap, Gata3os, Socs3, Krt7, Crlf1, Fam171a2, Adrm1, Ccr7, Fibin, Fjx1, Aldh1a3, Psca,
H3c15, Lypd2, Tmprss9, Usp50, Lmtk3, Hr, Lpl, Vcan, Fcgbp, Tpgs1, Acsm3, Cebpb, Hk2, Krt15, Zfpm1, Phlda1, Wnt7b, Il34, Ifi27l2a, Saysd1, Tsen54, St6galnac1, Ramp2, Orai1, Foxa1

Down-regulated or lower (250):
A4gnt, Abca4, Abcb1a, Abcb1b, Abcc2, Abcc9, Accs, Ackr3, Acot1, Acot2, Acot3, Acot4, Acot6, Acsf2, Acsl1, Acvr1b, Agxt2, Ak4, Akap8, Akr1c13, Aldh1a1, Ano9, Antxr1, Apoe, Apol7e,
Asrgl1, Atat1, Atp6v0a4, Auts2, B3galnt1, B3gnt8, Bbs9, BC024978, Brms1l, Brox, C1qtnf1, C1qtnf2, Ca12, Ca9, Camk1g, Caprin2, Ccn4, Ccnd1, Cenpo, Cep72, Cers6, Ces1e, Ces2g, Chlsn, Cldn1,
Cldn12, Col27a1, Cpt1b, Creb3l3, Crebl2, Crx, Csrnp3, Cyp27b1, Cyp2c23, Cyp2d22, Cyp2d26, Cyp4a10, Cyp4a14, Cyp4a31, D630023F18Rik, Dcaf1, Ddhd2, Dennd11, Dennd2c, Dennd4a, Dgkh, Dhrs7, Dhrs7l, Dhtkd1, Dnaaf9,
Dnah5, Dpys, Dsg2, Dsn1, Dync2h1, Dzip1, Engase, Enpp3, Entpd8, Epb41l3, Epm2a, Erln, Esrrg, Etnppl, Fam107a, Fam169b, Fmo4, Fosl1, Foxj3, Frmd6, Gc, Gcfc2, Gjb1, Glb1l2, Gm14276,
Gm28819, Gm44821, Gm4724, Gm7367, Gm904, Gm9762, Gpt2, Gria3, Gsta2, Gsta5, Gucy1a1, H2-M2, Hacl1, Has3, Hes2, Higd1c, Hmgcs2, Hoxc5, Igf2bp2, Ighv1-81, Igkv1-117, Igkv3-10, Igkv5-43, Igkv6-23, Ikbkg,
Il33, Itga5, Jmjd4, Kctd9, Kdm5d, Kynu, Lgals4, Lpp, Lrrc40, Lrrc75b, Lyplal1, Lzts1, Magee1, Mettl23, Mgat5b, Mims1, Mmp12, Mme, Mpzl2, Mttp, Mxra7, Myo19, Nat8f4, Nemp1, Nfatc2ip, Nfx1,
Nlrp6, Nos1, Nphp3, Nr1i2, Nudt13, Olfml1, P4ha3, Pdgfrb, Pdk1, Pdxk, Per3, Pik3c2g, Pitpnc1, Pklr, Plin5, Pola1, Pou2f1, Prkag2, Prlr, Prodh2, Prpf4, Ptprd, R3hdml, Rab27a, Rab30,
Rabgap1, Ralgapa2, Rdh16, Retsat, Ric8b, Rnf157, RP23-313J14.7, Rpl19-ps11, Rsad1, Rtl5, Sbf2, Sdad1, Sepsecs, Septin9, Serpina1a, Sfxn2, Sh3bp5, Shisa7, Shisal1, Slc11a2, Slc16a9, Slc22a29, Slc22a3, Slc23a3, Slc25a13,
Slc25a18, Slc25a20, Slc25a34, Slc2a5, Slc38a3, Slc38a4, Slc49a3, Slc5a1, Slc60a2b, Slc6a19, Slc7a12, Slc7a9, Snn, Spns3, Srrm1, Stk32a, Stra6, Stx17, Svopl, Tarbp1, Tet1, Tfcp2, Tfpi, Tmem198b, Triqk,
Trub2, Ttc39b, Ttl, Ttll10, Ugt2b34, Uroc1, Usp40, Utp15, Utp20, Vamp1, Vamp2, Xrn2, Zfp174, Zfp185, Pex1, Zfp39, Zfp395, Zfp512b, Zfp704, Zfp82, Zfp9, Zg16, Zkscan7, Zmym4

Gene list: Aged Ctrp1-Deficient High-Fat Diet GSE151154 1
Study: GSE151154
